Set: CPC004 VCAP 24H-amsacrine-10.0
Species: Homo sapiens
Database: Enrichr library LINCS L1000 Chem Pert
Set type: genes differentially expressed after treatment with a drug or compound
Resource: https://clue.io/

Up-regulated or higher (77):
SLC22A1, LOC100508797, ATP5F1D, CNMD, RFX1, RFC5, EPS8, DHRS2, DAG1, RIMS2, WASHC3, ATF2, ATP5MJ, CREB1, RNMT, EIF5A, RNASEH2A, P4HTM, EDEM3, DYNLL1, NALF2, AURKA, TALDO1, CCKAR, PPIL2,
CLEC7A, PTK2B, GNAT1, SYK, CERS4, CLEC16A, HHEX, NPAS1, NFIL3, ITGB3, ST3GAL6, CLEC4A, RFPL2, DOCK6, DTNA, HEMK1, CHD8, BUB1, HS3ST1, TNK2, BMP3, PLXDC1, ARHGAP33, MRPS16, COPZ1,
CAV2, DSTNP2, ERG, CAMK2B, NRF1, HBB, ARHGAP12, HAVCR1, GDF10, OAT, SLC30A10, DTL, ABCF3, ALDH18A1, BCL10, DGCR6L, ADRA2A, SLC14A2, GULP1, PLXNA1, ATP2B2, TANC2, BCAP29, TMEM97, HTR5A,
ATP13A1, ANP32A

Down-regulated or lower (46):
ACSL5 ACTL8 ASGR2 ATP2C1 BAD BAZ2A CAPN2 CDHR1 CETN3 CLK4 CPNE1 CR2 CYP2A7P1 DYNC1LI2 ECPAS EED EIF3G ETFB FBN1 FERMT2 FGFR2 GPR161 GYS1 HGF IDS
KARS1 KCNJ13 KCNJ14 MACF1 MSH6 NIBAN1 NPC1 NRIP3 NUP210 PAFAH1B1 SMNDC1 SPTAN1 TBP TENT4A TIMM17B TMEM242 TSPAN4 VIPAS39 WASHC5 ZMYM2 ZRSR2
